Organism: Rattus norvegicus
Source: Enrichr library DrugMatrix
Set type: genes differentially expressed in rat or human cells and tissues after a compound
Resource: https://ntp.niehs.nih.gov/drugmatrix/

Up-regulated or higher (334):
Abra, Acaa2, Acadm, Ackr3, Acot13, Acox1, Acsl1, Acta2, Actr10, Adam10, Adamts1, Adora3, Ak3, Alb, Aldh6a1, Alpk3, Anxa5, Ap1s2, Araf, Arf4, Arf5, Arhgap44, Arl6, Arl6ip5, Asgr2,
Atf3, Atic, Atp5mc2, Atp5mf, Atp5pb, Atp5po, Baat, Babam2, Banf1, Bcap31, Bcl2l13, Bola3, Bpnt1, Brd2, Bsg, Btg2, Bzw1, C19h1orf198, C1qbp, Ca14, Calm2, Canx, Capn15, Card19, Cav1,
Ccdc141, Ccdc80, Ccn2, Ccng1, Cd36, Cd63, Cdkn1a, Cebpd, Chpt1, Chst10, Ciao2b, Ckm, Clcn1, Clic2, Clta, Cltc, Cmbl, Col4a1, Col4a5, Copa, Copg1, Coq3, Cox15, Cox5a, Cox6a2,
Cox7b, Cpd, Cpt2, Cs, Csrp3, Ctbp1, Cxcl11, Cyb5a, Cycs, Cyp1b1, Dapk1, Dcn, Ddc, Depp1, Dhrs11, Dkk3, Dstn, Dusp2, Dusp7, Dynll1, Echs1, Eci3, Egln3, Egr1, Ehd4,
Eif4a1, Eln, Eml2, Enc1, Ephx2, Esd, Etfb, Faap24, Fam120a, Fam162a, Fblim1, Fech, Fh, Fhl1, Fhl2, Fitm2, Fkbp1a, Fos, Foxa3, Fzd5, G0s2, Gabarap, Gadd45a, Gdi2, Get4,
Gfm1, Gfpt2, Ghdc, Gja1, Glod5, Glul, Gmpr, Got2, Gpx3, Grpel1, Gsta2, Gyg1, Hacd1, Hadh, Hand1, Hdac5, Hfe, Hibadh, Higd2a, Hipk1, Hipk2, HIST1H4B, Hltf, Hmga2, Hrg,
Hsbp1, Hsd17b10, Hspa4, Hspa5, Hspb6, Hspb7, Hspb8, Hspe1, Hypk, Ibsp, Idh3a, Idh3g, Ifrd1, Inhbe, Isg20l1, Itgb1, Jun, Junb, Kcnt1, Kdelr1, Klhl41, Klhl7, Kmt2b, Krcc1, Lage3,
Lamb2, Lamp2, Ldha, Ldhal1, Ldhb, Lmcd1, Lmod2, LOC100910973, Lypla1, Lypla2, Lyve1, Mag, Map2k5, Mapk1, Mapk8ip1, Mccc1, Mef2a, Mgat3, Mgmt, Mims1, Mmp2, Mpc1, Mrpl11, Mrpl17, Mtus1,
Myl3, Mylk3, Napa, Ndfip1, Ndrg4, Ndufb10, Ndufb5, Ndufs2, Ndufs6, Nedd4, Nek7, Nexn, Nipsnap1, Nit2, Nlgn2, Nnt, Nop10, Nptxr, Nudt3, P4hb, Pabir1, Pacsin2, Papss1, Pcmtd2, Pdia3,
Pdk1, Pdk2, Pdk4, Pdlim3, Pecr, Per1, Perp, Pfkm, Pgam1, Pgk1, Pgm1, Phlda1, Phlda3, Pip5k1c, Pklr, Pla2g5, Pln, Popdc2, Ppfibp1, Ppif, Ppm1f, Ppp1cb, Ppp1cc, Ppp2r1b, Ppp3r1,
Prdx1, Prdx2, Psma1, Psme1, Ptgr1, Qki, Rad23b, Raly, Ran, Rcan2, Retreg1, Rgs2, Rhoc, Rpl10, Rpl6, Rps19, Rras2, Sars1, Schip1, Scn1b, Scn4a, Sdcbp, Sec31a, Selenbp1, Selenop,
Serpinh1, Sert1, Slain2, Slc25a20, Slc25a3, Slc38a2, Sln, Smad5, Snx3, Sod1, Son, Sorbs1, Sorbs2, Spink8, Srrm2, Stat3, Strn4, Stx7, Suclg1, Sulf2, Swi5, Sypl1, Tacr1, Tceal8, Tceal9,
Tfg, Tfrc, Timm23, Tmed2, Tmem184b, Tmem82, Tmod1, Tnfrsf12a, Tnni3k, Tnnt2, Tob2, Tpm1, Tpt1, Tsc22d1, Tspan12, Txnip, Ucp2, Uqcrc2, Uqcrh, Usp14, Vegfb, Vipr1, Vps37a, Vps51, Wars1,
Wls, Wnk1, Wsb2, Xirp1, Ybx1, Zc3h15-ps3, Zfp36, Zfp638, Zfp91

Down-regulated or lower (266):
Cavin3, Zfp330, Rpl21, Ndufb11, Ndufb8, Use1, Ldb3, Tsen34, Ddi2, Hspa8, Agrn, Pxmp2, Anapc5, Txn1, Pcca, Jup, Msl2, Hrc, Selenoh, Rtn2, Rrad, Mcrip2, Rps20, Itga7, Xpo7,
Wdr1, Klc2, Csde1, Abcb6, Prkar1a, Plac8, Ccl5, Mrpl16, Atp5mc3, Phb2, Dst, Atp1b1, Samm50, Cdh13, Jam2, Naxe, Psmd4, Mrps25, Slc25a4, Eif3g, Mrps16, Ndufa10l1, Eef1b2, Ypel3, Rpl12,
Ndufaf8, Mlip, Mgp, Tcp1, Furin, Rbpms, Gnb1, Tjp1, LOC685548, Arhgdib, Urod, Rbpms2, Ndufb7, Ehd1, Immt, Fth1, Fbxw5, Dlc1, Tsc22d4, S100a4, Ndufa3, S100a16, Dnpep, Nit1, Cisd1,
Zbtb7a, Rps17, Lamp1, Apoo, Igfbp5, Col6a3, Coq10a, Tmem50a, Arl2bp, Sdhb, Cox8b, Lsm5, Clic5, Mfn2, Ubxn6, Cd74, Hadhb, Lzts2, Tpm2, Aldh3a2, Flna, Rps11, Slco2b1, Vdac2, Ipo13,
Agl, Pde4dip, Mrpl28, Akr1a1, LOC690109, Sh3bgr, Gnao1, Klc1, Pmvk, Tmem134, Uqcc2, Alas1, Tle5, Nfib, Pkig, Tyrobp, Ybx3, Snw1, Mdh1, Ankmy2, Gstp1, Pfdn5, Chchd3, Pi4ka, Tmem204,
Guk1, Tbca, Dab2ip, Puf60, Zfand6, Eif5, Tubb4b, Folr1, Cnp, Sptbn1, Sf3b2, Timm10, RT1-Da, Mrps9, Sumo3, C13h1orf115, Bpgm, Nap1l4, Nrep, Zfp36l1, Bnip3l, Psmd2, Zfp36l2, Itgb1bp2, Pop7,
Serf2, Rpl32, Acat1, Babam1, Fam98a, Alas2, Slc16a1, Ciapin1, Dync1li2, Htra3, Aoc3, Mavs, St3gal6, Rsad2, Tprg1l, Klf6, Clu, Pmpca, Actn2, Acadl, Bckdhb, Arhgap21, Pitpnb, Dpp7, Cavin2,
Pkp2, Vegfa, Timm21, Timm13, LOC494529, Sparcl1, Rtl8a, Ddx1, Hnrnpm, Irf7, Smap2, Atp5f1c, Irf2bpl, Sgcb, Trim72, Plcg1, Serbp1, Tmem256, Tmem38a, Adprhl1, Mrps7, Tmpo, Stmn1, Tmcc2, Kcnk3,
Zfp644, Cdv3l1, Trim35, Abcc1, Dlat, Ctsf, Fundc1, Ptgis, Ndufs7, Wdr83os, Coq7, Nsun2, Mrps35, Cops9, Eif3h, Hmgn1, Rpl23, Doc2g, Ptp4a3, Rnpep, Stk10, Atp5f1a, Ubl3, Rhoa, Hhatl,
Park7, RT1-DMb, Rps15, Nomo1, Psmc2, Tnfsf12, Iftap, Pccb, Gbe1, Dus1l, Laptm4b, Macrod1, Acta1, Gadd45gip1, RGD1561181, Tspan3, Zeb1, Prph, Cops6, Cops4, Ddit4l, Phldb1, Penk, Trap1, Hbs1l,
Bag3, Egln1, Il16, Mrfap1, Ntmt1, Psmb3, Zfx, Rps8, Emc10, LOC100125365, Phospho1, Ndufa5, Podxl, Cisd3, Acadvl, Rps6

Set: Daunorubicin-3.25 mg/kg in Saline-Rat-Heart-3d
